Organism: Homo sapiens
Source: Harmonizome dataset CM4AI KOLF21J CRISPRi Gene Perturbation Atlas
Set type: gene perturbation
Association: gene-gene perturbation associations by differential expression of gene A following perturbation of gene B
Measurement: gene expression by RNA-seq

Increased expression (225):
ULBP1, SLC6A4, FGD2, NANOS2, PGAM4, EPPIN, SERPINE1, CASP4, OR10A4, SH2D6, NYAP2, NTRK1, ANXA10, PTPRH, ZNF436, ZNF99, SYCP2, NRN1, KLHL35, KLHL34, COL19A1, EPB42, PROB1, SKOR2, PTGER1,
SLC28A2, KHDC3L, UMODL1, PRSS36, LACTBL1, KIF2B, LGALS4, MYO1A, F7, ADAMTSL5, AADACL3, MTTP, MBD3L3, HSD3B2, XCL2, GABRA6, TAS2R1, PBOV1, TCAF2, SPACA4, NPIPB9, EPCIP, MISP3, NFIX, DEFB108B,
SELE, OTOF, ZNF726, C3AR1, AVPR1A, AVPR1B, VSIR, PCARE, GNG14, TEX53, GREP1, AKAIN1, MUCL3, IHO1, DNAAF6, CCNP, GARIN1A, ST6GALNAC1, CAPN9, MYH6, GATA1, LGSN, NPIPB8, SAMD11, PGA5,
NR0B1, CCR3, EXOC3L1, SPDYC, HTR3E, SELL, ELOVL3, FRG2C, KRT86, PKD2L1, MLN, C20orf202, LELP1, NEURL3, DOK2, HAPLN2, PATE4, POU3F2, FUT6, PPP1R14C, CDHR5, CRYBA4, TDRD10, NPAS4, VCAM1,
LAIR1, APOL1, LCP2, MORN5, SULT2A1, DLX3, CD52, CLCNKB, PSMA8, POU3F3, ADIRF, ABCA10, ERICH3, CYP8B1, SOWAHA, ZNF132, FNDC8, RGCC, ADGRA1, C11orf91, PRF1, PMP2, TBPL2, SPATA31A1, ZNF596,
DGCR6, UTS2R, MAPK11, UTS2B, FRMPD2, VTCN1, SLC22A9, PITX3, P2RY13, TWIST1, HRG, MUC13, CYP4B1, PODN, DDX53, TLDC2, OPTC, ARHGAP40, KIAA1755, FAM9C, FGF7, EOMES, ISLR2, TGM3, TGM6,
ANGPTL6, OR51I2, GPR179, FOXG1, TYR, NLRP3, SGK2, SHISA8, IL1B, DCST2, SPINT4, BARX1, SPMIP8, DHRS4, MYO18A, MTHFD2, FIRRM, TIA1, IK, FKTN, THOC2, IFRD2, C1orf122, FTSJ1, TRIL,
MAPKAPK2, SNX21, RNF126, COL4A1, BDH2, SULT1C2, FAAP24, ASNS, TIPE1, CACNA2D4, MROH5, TEAD3, CALY, STYK1, CYP2U1, ARHGEF12, LOC122526780, FNDC7, TPCN1, DEPDC1, HMGN5, NUDT16, STARD7, EPB41L4A, CCDC61,
SLC38A2, ACOT6, LRRC69, MOCS2, SULT4A1, NBEAL1, THUMPD1, MANBAL, ZNF16, THAP5, C9orf85, TDRD3, MINDY4, LSM2, RTN1, SERP2, TMEM265, AK4, RET, CACNA1D, ZNF695, HRH2, MMUT, TERF2, CHKB

Decreased expression (118):
- RIMBP2 (RIMS binding protein 2)
- NHLRC1 (NHL repeat containing E3 ubiquitin protein ligase 1)
- ELMOD1 (ELMO domain containing 1)
- MYOT (myotilin)
- PTPN7 (protein tyrosine phosphatase non-receptor type 7)
- WNT16 (Wnt family member 16)
- PTGDS (prostaglandin D2 synthase)
- RDH5 (retinol dehydrogenase 5)
- APOB (apolipoprotein B)
- RSPH14 (radial spoke head 14 homolog)
- SLC2A5 (solute carrier family 2 member 5)
- SPMIP2 (sperm microtubule inner protein 2)
- ZIC4 (Zic family zinc finger 4)
- FAM181B (family with sequence similarity 181 member B)
- ZCCHC2 (zinc finger CCHC-type containing 2)
- HSD3B7 (hydroxy-delta-5-steroid dehydrogenase, 3 beta- and steroid delta-isomerase 7)
- PCDHA2 (protocadherin alpha 2)
- DRP2 (dystrophin related protein 2)
- MGARP (mitochondria localized glutamic acid rich protein)
- OR1F1 (olfactory receptor family 1 subfamily F member 1)
- GNRHR (gonadotropin releasing hormone receptor)
- HPR (haptoglobin-related protein)
- ABCC9 (ATP binding cassette subfamily C member 9)
- CXCL14 (C-X-C motif chemokine ligand 14)
- PLCZ1 (phospholipase C zeta 1)
- ADAM7 (ADAM metallopeptidase domain 7)
- EPOP (elongin BC and polycomb repressive complex 2 associated protein)
- IDI2 (isopentenyl-diphosphate delta isomerase 2)
- MESP1 (mesoderm posterior bHLH transcription factor 1)
- SLC38A8 (solute carrier family 38 member 8)
- TEKTIP1 (tektin bundle interacting protein 1)
- INSYN1 (inhibitory synaptic factor 1)
- LINC02798 (long independently transcribed non-coding RNA 2798)
- PCDH20 (protocadherin 20)
- C17orf113 (chromosome 17 open reading frame 113)
- LRRN4 (leucine rich repeat neuronal 4)
- CCDC178 (coiled-coil domain containing 178)
- TBXA2R (thromboxane A2 receptor)
- TMEM255B (transmembrane protein 255B)
- AGA-DT (AGA divergent transcript)
- TMOD4 (tropomodulin 4)
- LIME1 (Lck interacting transmembrane adaptor 1)
- FSHR (follicle stimulating hormone receptor)
- PLCB2 (phospholipase C beta 2)
- RGS16 (regulator of G protein signaling 16)
- TRIQK (triple QxxK/R motif containing)
- FAM78B (family with sequence similarity 78 member B)
- MPC1 (mitochondrial pyruvate carrier 1)
- ZNF350 (zinc finger protein 350)
- DACT2 (dishevelled binding antagonist of beta catenin 2)
- STEAP2 (STEAP2 metalloreductase)
- DUSP12 (dual specificity phosphatase 12)
- LSM11 (LSM11, U7 small nuclear RNA associated)
- NEK2 (NIMA related kinase 2)
- TMTC1 (transmembrane O-mannosyltransferase targeting cadherins 1)
- TMEM102 (transmembrane protein 102)
- TSFM (Ts translation elongation factor, mitochondrial)
- KIAA1328 (KIAA1328)
- DMKN (dermokine)
- SLC25A25 (solute carrier family 25 member 25)
- CSRNP3 (cysteine and serine rich nuclear protein 3)
- SS18 (SS18 subunit of BAF chromatin remodeling complex)
- FDXACB1 (ferredoxin-fold anticodon binding domain containing 1)
- VSTM2L (V-set and transmembrane domain containing 2 like)
- H2AC14 (H2A clustered histone 14)
- GFPT2 (glutamine--fructose-6-phosphate transaminase 2)
- EXOSC4 (exosome component 4)
- CHML (CHM like Rab escort protein)
- MEDAG (mesenteric estrogen dependent adipogenesis)
- HCK (HCK proto-oncogene, Src family tyrosine kinase)
- ACSL6 (acyl-CoA synthetase long chain family member 6)
- CD7 (CD7 molecule)
- FAM78A (family with sequence similarity 78 member A)
- JUNB (JunB proto-oncogene, AP-1 transcription factor subunit)
- OR2A42 (olfactory receptor family 2 subfamily A member 42)
- DAPK1 (death associated protein kinase 1)
- UPK2 (uroplakin 2)
- SMIM17 (small integral membrane protein 17)
- LHX8 (LIM homeobox 8)
- RELT (RELT TNF receptor)
- WHAMM (WASP homolog associated with actin, golgi membranes and microtubules)
- JAM2 (junctional adhesion molecule 2)
- GRIN2C (glutamate ionotropic receptor NMDA type subunit 2C)
- BAG6 (BAG cochaperone 6)
- MACROH2A1 (macroH2A.1 histone)
- ATP5ME (ATP synthase membrane subunit e)
- ALG3 (ALG3 alpha-1,3- mannosyltransferase)
- ROBO2 (roundabout guidance receptor 2)
- P4HB (prolyl 4-hydroxylase subunit beta)
- TOP3B (DNA topoisomerase III beta)
- AKAP9 (A-kinase anchoring protein 9)
- TARS1 (threonyl-tRNA synthetase 1)
- WHRN (whirlin)
- BLOC1S3 (biogenesis of lysosomal organelles complex 1 subunit 3)
- SHOC2 (SHOC2 leucine rich repeat scaffold protein)
- GNAS (GNAS complex locus)
- SH3GL2 (SH3 domain containing GRB2 like 2, endophilin A1)
- GRPEL2 (GrpE like 2, mitochondrial)
- CIB1 (calcium and integrin binding 1)
- CDC34 (cell division cycle 34, ubiquitin conjugating enzyme)
- NRBF2 (nuclear receptor binding factor 2)
- TCAF1 (TRPM8 channel associated factor 1)
- IKZF2 (IKAROS family zinc finger 2)
- CDKN1B (cyclin dependent kinase inhibitor 1B)
- PLCB1 (phospholipase C beta 1)
- NRG3 (neuregulin 3)
- IL1RAPL1 (interleukin 1 receptor accessory protein like 1)
- CACNA1C (calcium voltage-gated channel subunit alpha1 C)
- ERCC5 (ERCC excision repair 5, endonuclease)
- PIGT (phosphatidylinositol glycan anchor biosynthesis class T)
- LNPEP (leucyl and cystinyl aminopeptidase)
- PTGIS (prostaglandin I2 synthase)
- ELOVL1 (ELOVL fatty acid elongase 1)
- WNT5B (Wnt family member 5B)
- ZNF404 (zinc finger protein 404)
- RBM15B (RNA binding motif protein 15B)
- UBA5 (ubiquitin like modifier activating enzyme 5)
- MAP1LC3B2 (microtubule associated protein 1 light chain 3 beta 2)

Gene list: CEL
carboxyl ester lipase. The protein encoded by this gene is a glycoprotein secreted from the pancreas into the digestive tract and from the lactating mammary gland into human milk. The physiological role of this protein is in cholesterol and lipid-soluble vitamin ester hydrolysis and absorption. This encoded protein promotes large chylomicron production in the intestine. Also its presence in plasma suggests its interactions with cholesterol and oxidized lipoproteins to modulate the progression of atherosclerosis. In pancreatic tumoral cells, this encoded protein is thought to be sequestrated within the Golgi compartment and is probably not secreted. This gene contains a variable number of tandem repeat (VNTR) polymorphism in the coding region that may influence the function of the encoded protein. [provided by RefSeq, Jul 2008] (NCBI Entrez Gene Database, 1056)
